Pioglitazone_LS 180
Homo sapiens, Harmonizome dataset Tahoe Therapeutics Tahoe 100M Perturbation Atlas

Pioglitazone perturbation in LS 180 cell line (Tahoe Therapeutics)

Set type: drug perturbation
Association: gene-drug perturbation associations by differential expression of gene following drug perturbation
Measurement: gene expression by RNA-seq

Increased expression (100):
ITGA6 PABPC1 TXNIP HSP90AB1 FAT1 DSPP P4HA1 AREG EZR EEF2 LDHA FLNB LMO7 GAPDH SPTBN1 KRT18 ENO1 CANX ASPH NDRG1 EMP1 HNRNPA1 VEGFA FAM13A AFF1
ANXA1 NAB1 FOS RALGPS2 FHIP1A EHF ANXA2 KRT19 ESYT2 MUC17 EEF1A1 ATP2B1 RPL11 HNRNPA2B1 KTN1 EIF1 AHNAK MED13L GRIN2B ERRFI1 PGK1 GREB1L NPM1 SCD TTC3
LGR4 GLS2 APLP2 PPP1R15A CSDE1 PDIA3 MYO1E MUC6 MACF1 ARHGAP26 IQGAP1 MED13 RBPJ UBE2H SLK PCBP2 MYH9 CALB1 CALR RCOR1 SLC2A1 MPRIP SPTAN1 PSD3 NFAT5
BAIAP2L1 ITPRID2 NCOR2 ARHGAP21 ANXA11 EREG DDIT4 TPM3 MBNL2 LGALS3 TBC1D8 MGAT5 ZSWIM6 PRELID2 MLEC CCNY GAREM1 PHLDA1 P4HB ELF3 YTHDC1 MBNL1 APP FBXO11 LOC102724023

Decreased expression (100):
- HSPA5 (heat shock protein family A (Hsp70) member 5)
- NPSR1 (neuropeptide S receptor 1)
- TNS4 (tensin 4)
- GPHN (gephyrin)
- GMDS (GDP-mannose 4,6-dehydratase)
- VCL (vinculin)
- CD55 (CD55 molecule (Cromer blood group))
- MDM2 (MDM2 proto-oncogene)
- RNF43 (ring finger protein 43)
- HSP90AA1 (heat shock protein 90 alpha family class A member 1)
- HSP90B1 (heat shock protein 90 beta family member 1)
- HMGB1 (high mobility group box 1)
- ITPR2 (inositol 1,4,5-trisphosphate receptor type 2)
- H1-0 (H1.0 linker histone)
- AGR2 (anterior gradient 2, protein disulphide isomerase family member)
- CEMIP (cell migration inducing hyaluronidase 1)
- PRSS3 (serine protease 3)
- SLC7A11 (solute carrier family 7 member 11)
- RPS24 (ribosomal protein S24)
- ONECUT3 (one cut homeobox 3)
- RPLP1 (ribosomal protein lateral stalk subunit P1)
- ATP1B1 (ATPase Na+/K+ transporting subunit beta 1)
- SOX4 (SRY-box transcription factor 4)
- FOXP1 (forkhead box P1)
- IARS1 (isoleucyl-tRNA synthetase 1)
- RESF1 (retroelement silencing factor 1)
- ACTG1 (actin gamma 1)
- SAMD5 (sterile alpha motif domain containing 5)
- CLTC (clathrin heavy chain)
- MGST1 (microsomal glutathione S-transferase 1)
- FHIT (fragile histidine triad diadenosine triphosphatase)
- CDKAL1 (CDKAL1 threonylcarbamoyladenosine tRNA methylthiotransferase)
- FTH1 (ferritin heavy chain 1)
- TRMT11 (tRNA methyltransferase 11)
- SLC35F3 (solute carrier family 35 member F3)
- PTPRG (protein tyrosine phosphatase receptor type G)
- NRXN3 (neurexin 3)
- RPL35A (ribosomal protein L35a)
- MECOM (MDS1 and EVI1 complex locus)
- PCNX2 (pecanex 2)
- HNRNPAB (heterogeneous nuclear ribonucleoprotein A/B)
- CADPS2 (calcium dependent secretion activator 2)
- SLCO1B3 (solute carrier organic anion transporter family member 1B3)
- FAF1 (Fas associated factor 1)
- TFRC (transferrin receptor)
- DDX17 (DEAD-box helicase 17)
- PLCB1 (phospholipase C beta 1)
- VTI1A (vesicle transport through interaction with t-SNAREs 1A)
- PKP2 (plakophilin 2)
- NAALADL2 (N-acetylated alpha-linked acidic dipeptidase like 2)
- TMSB10 (thymosin beta 10)
- KAZN (kazrin, periplakin interacting protein)
- TGFBR2 (transforming growth factor beta receptor 2)
- SPIDR (scaffold protein involved in DNA repair)
- HLCS (holocarboxylase synthetase)
- MAP4 (microtubule associated protein 4)
- EIF4G3 (eukaryotic translation initiation factor 4 gamma 3)
- KLF5 (KLF transcription factor 5)
- DDX5 (DEAD-box helicase 5)
- PTPRD (protein tyrosine phosphatase receptor type D)
- PALLD (palladin, cytoskeletal associated protein)
- NFIA (nuclear factor I A)
- RPL38 (ribosomal protein L38)
- MYO9A (myosin IXA)
- SEC24D (SEC24 homolog D, COPII component)
- TPM4 (tropomyosin 4)
- COMMD10 (COMM domain containing 10)
- CCND1 (cyclin D1)
- ENOSF1 (enolase superfamily member 1)
- PARD3B (par-3 family cell polarity regulator beta)
- FOXP2 (forkhead box P2)
- SMYD3 (SET and MYND domain containing 3)
- GALNT5 (polypeptide N-acetylgalactosaminyltransferase 5)
- IMMP2L (inner mitochondrial membrane peptidase subunit 2)
- MTAP (methylthioadenosine phosphorylase)
- ATP2A2 (ATPase sarcoplasmic/endoplasmic reticulum Ca2+ transporting 2)
- LRRK1 (leucine rich repeat kinase 1)
- UBE2J1 (ubiquitin conjugating enzyme E2 J1)
- UGGT2 (UDP-glucose glycoprotein glucosyltransferase 2)
- IER3 (immediate early response 3)
- RPL6 (ribosomal protein L6)
- NFE2L2 (NFE2 like bZIP transcription factor 2)
- CUL1 (cullin 1)
- ERLEC1 (endoplasmic reticulum lectin 1)
- PRRC2B (proline rich coiled-coil 2B)
- RPL9 (ribosomal protein L9)
- RBM25 (RNA binding motif protein 25)
- ITGA2 (integrin subunit alpha 2)
- KIAA1217 (KIAA1217)
- TPM1 (tropomyosin 1)
- EGR1 (early growth response 1)
- RFX7 (regulatory factor X7)
- RTN3 (reticulon 3)
- RUBCNL (rubicon like autophagy enhancer)
- MALT1 (MALT1 paracaspase)
- TNRC18 (trinucleotide repeat containing 18)
- PTPRE (protein tyrosine phosphatase receptor type E)
- HM13 (histocompatibility minor 13)
- PYGB (glycogen phosphorylase B)
- DLGAP1 (DLG associated protein 1)
